# HDAC4

Organism: Homo sapiens
Source: Harmonizome dataset CM4AI KOLF21J CRISPRi Gene Perturbation Atlas
Set type: gene perturbation
Association: gene-gene perturbation associations by differential expression of gene A following perturbation of gene B
Measurement: gene expression by RNA-seq

histone deacetylase 4. Histones play a critical role in transcriptional regulation, cell cycle progression, and developmental events. Histone acetylation/deacetylation alters chromosome structure and affects transcription factor access to DNA. The protein encoded by this gene belongs to class II of the histone deacetylase/acuc/apha family. It possesses histone deacetylase activity and represses transcription when tethered to a promoter. This protein does not bind DNA directly, but through transcription factors MEF2C and MEF2D. It seems to interact in a multiprotein complex with RbAp48 and HDAC3. [provided by RefSeq, Jul 2008] (NCBI Entrez Gene Database, 9759)

Increased expression (215):
DGCR6 GCSAM RGPD3 TMIGD3 SACK1A ADGRE3 C17orf78 GJA5 NKX3-1 KCTD4 EFCAB9 FCGBP C1orf167 PON1 WDHD1 OAS3 ZNF441 GC APOL1 FGF10 CLEC4A CCN3 VSIR HLF TNNI1
TWIST1 C10orf90 SELPLG TREM1 RASL10A SPOCK2 NDST4 GJA9 CLEC12A HCRTR1 TMEM176B KNG1 C3orf22 HYAL4 CELA1 MAGED4 SHE SPINK14 TREML1 SLC37A2 TAS2R19 ACOT12 TRPC5OS MROH2B ZNF556
OR10A2 SLC25A45 CCL5 KCNJ9 DSG3 GYPB PBOV1 FAM221B B3GALT2 PTGS1 LRTM3 SDR16C5 TUBA4B LTB DLK2 MOV10L1 PGA5 C7orf57 GLIPR1L2 SELL TTR SPRR2F SPATA31F3 NHERF4 CFAP97D2
CLEC20A G6PC1 CES4A MCHR1 RBL2 CACNG2 TLR6 PDILT NTRK2 PLVAP CFHR3 SCEL FAM187B COL7A1 UPK3A P2RY2 FPR3 PTEN DMBX1 ZNF638 TMEM235 HPR IRF5 CLDN9 FOXD1
RS1 CD274 HLA-DPA1 CRTAM CPO TBPL2 ZP1 MAGEA2B AKR1B15 NIM1K RGS11 KCNA6 KCNC2 WDFY4 TEX36 GRAPL CD86 NPAS4 FITM1 EPO NUTM2B LPAR5 SV2B SERPINB11 CHIT1
TPPP3 FCRL4 OTOP2 UBXN10 ADCY4 FKBP1C SFTA2 UTS2R TTC16 FRK FAM177B CBX8 EMP1 WNT7A VWA7 C8orf89 CATIP TTC36 PADI1 PADI4 IL17B POPDC2 TMEM184A ANXA2R KRTAP13-4
CD3E DDAH1 GALNT5 MNX1 ANKRD30B PASD1 SMCO1 FOXG1 ADAM20 GRP TNFSF4 ANXA1 NLRP3 HIC1 KIAA1755 TMC2 TAS2R40 IFITM10 LEP CDK5RAP2 GNAQ ABCC3 KCNK10 VSTM2L SOX2
ZC3HAV1 UQCC2 FAM227A ACLY C14orf93 RALGPS1 JSRP1 CTNNA3 IMMP2L CTIF THSD7B IL17RD PITPNB SCYL2 NFATC2IP AUH RNF112 NT5M PTCD2 ADCY8 AP1M2 ZFAND6 ATP2A1 DNAJC3 FTSJ3
TGFBR3L CEACAM19 ARV1 DCAKD ZNF724 UBE2Q2 RASL12 FLOT1 DMWD CCDC159 NUMB TRIM6 WDR70 CD1D CHURC1

Decreased expression (76):
CCT7, RAB40B, ACE, MMD2, OAF, CLPSL1, SAMD14, GLIS1, ABCG4, CLDN19, LAT, GDAP1, VSTM5, BSPRY, CYBA, CFAP90, RIN1, SLC34A2, CIITA, OR2A42, RASGRF1, SLC22A9, KCNE1, CLCNKA, TMEM151A,
PENK, FIBIN, SH2D4B, TNFRSF6B, CRYBA1, PLCZ1, SMIM17, SLC5A2, STMND1, AMER2, GH2, OTOF, SAMD10, IGSF10, C11orf52, LRRC59, SUPT20H, SLC24A2, TBC1D7-LOC100130357, ZNF280C, ROGDI, STK17B, TOX3, PHF8, GPR137C,
TAP2, COL4A2, ARMC8, RAB32, CPT1B, ERLEC1, TMX4, SEZ6L, SFRP4, TCF15, DTX3, PRKAG1, CA4, FAM24B, GALNTL6, CFAP70, ZNF563, WDR83, CLPP, GPR161, PTGES3L, CDC16, GPR173, CDC6, CNP,
PSMA2
